Organism: Homo sapiens
Source: Enrichr library RNAseq Automatic GEO Signatures Human
Set type: genes differentially expressed between conditions of a GEO RNA-seq study

Up-regulated or higher (250):
MUM1, AKIRIN2, CUEDC1, TFRC, RELT, CNPPD1, SLC6A6, OARD1, TMEM265, MPC2, TFE3, NPHP4, PAQR4, DENND5B, MT1F, FBXO30, SMCO4, GLI1, GGACT, LDLRAP1, GOLGA6L5P, MRPL41, ATAD3B, PTDSS2, ST13,
MSANTD4, C12orf43, NET1, STYK1, RNFT1, ZNG1C, WFS1, BCL7C, OR7E38P, JAGN1, DDX27, STRA13, TDRD7, RP5-1187M17.10, CH507-9B2.5, C1orf122, SMYD5, USP39, COL5A3, GNPNAT1, PALM3, MRPL30, NAA50, PERM1, CDV3,
HYOU1, FLVCR1, NT5C, TMEM106A, FBXO4, RASAL1, TMEM243, TRAPPC1, CORO1A, TLCD5, RPL7L1, ZPR1, RRAGD, TNFRSF10A, RELL2, MEIS3, RAB11FIP2, RNF146, GCLM, RAB35, NSUN2, AKIRIN1, MAP2K4, EIF3C, RP11-717K11.2,
SCG5, AC004967.7, ZNF286A, AIFM2, MYO9B, DDX3Y, DYNLT1, WASF1, AFAP1L1, APRT, TUBB2A, EEFSEC, RABAC1, TRIM16, SURF6, SYNGR3, RBM19, SACK1H, CATSPER3, KCNAB2, SRPX2, NAGK, ANAPC5, TPPP3, MCM2,
SQSTM1, TECPR2, MUC12, VASP, YBEY, STRADB, PITPNM2, ORMDL1, PPFIA3, GNB1L, TRIB1, PARK7, OST4, RPS21, C14orf119, PTHLH, CCNQ, UQCC3, TRIM27, SERPINB6, PRR3, CARS2, MGAT1, TMEM177, SLC1A5,
NAGS, FTH1P20, SWI5, CREB3, RUVBL1, NCLN, TUBA1A, NDUFB2, RASSF2, RANBP1, ZNF311, FTH1P11, SSU72, RPL39, PHLDA2, PLEKHJ1, FTH1P23, TUBB3, MAPK8IP2, SYT1, ARPC1B, SPATA2L, FTH1, NIT1, ZBTB43,
SYBU, TNRC6A, KNOP1, D2HGDH, SLC19A1, CISD3, ACOT13, ZDHHC12, SLF2, C5orf63, BOD1, FBXL8, SHTN1, AP1M1, PAM16, RUSC1, MICOS13, CAMK2N1, MAP2, INSIG1, GAREM2, ZC3H18, MARVELD1, MTF1, FLNC,
HPSE, EMC6, MRPS2, PSPH, SPINDOC, SLC66A1, DHX34, METRN, CTDP1, PITPNM1, H2AC18, CPSF4, ORAI1, FTH1P8, PSMG4, QTRT2, TADA2A, RP1L1, ARL2-SNX15, VRK1, TMEM200C, RP11-424C20.2, NLN, CSGALNACT2, GRWD1,
PANX2, SLC25A15, SPOCD1, POM121, RANGAP1, MCM5, MT1X, SNAPC5, RP11-449H3.3, ZNF219, STXBP1, UQCRFS1P1, RNF113A, RRP7A, HMOX1, SLC36A4, UQCR10, PFAS, TICAM1, C19orf33, EEF1B2, TRIM14, KITLG, AC245100.1, SAMD9,
MKKS, TAMM41, CTD-2554C21.2, ENTREP3, MTFMT, TMEM256-PLSCR3, TEDC2, DHX37, SRRT, PAGR1, TCEAL3, MAPKAPK3, PSMD7, URB2, RP11-778D9.4, CHCHD4, HNRNPA3, TBPL1, SUV39H1, FAHD1, NDEL1, DNAJC2, HEATR1, SRPRA, NDUFAF8

Down-regulated or lower (250):
ABCC4, ABL1, ACAA1, ACTN4, ADAM10, ADGRG6, ADORA1, AFF4, AFTPH, AIDA, AK3, ANKMY2, AP1G1, APLP1, ARHGAP19, ARHGEF25, ARHGEF3, ARID2, ARL15, ARMC8, ARNT, ARRDC3, ASXL2, ATP11C, AUH,
AUTS2, B2M, B4GALT5, BACH2, BBS4, BCL7B, BECN1, BLTP2, BMPR1A, BRD7, BTN3A3, C2CD2, CAND1, CAPZA2, CASK, CASP2, CCDC39, CCDC43, CCNE1, CCNG2, CD46, CD83, CDC42, CDC50A, CDK19,
CFL2, CHD9, CHMP5, CIAPIN1, CMIP, CSF1, CYRIB, DCAF6, DENND10, DENND1B, DHCR7, DICER1, DLX2, DPY19L1, DYRK2, EBAG9, EDEM3, EFHD2, EFR3A, EIF4A2, ELK4, ELOVL5, ERAP2, ETAA1, EVI5,
EXOC4, EXOC6B, FAM220A, FAT4, FEM1B, FGD4, FHIP2A, FMNL3, FN3KRP, FOS, FOXF2, FRYL, GARRE1, GET1, GFRA1, GLUL, GM2A, GPC6, GUCD1, GULP1, GUSB, H2AZ2, HACE1, HS2ST1, IFNGR1,
IGSF3, INPP5F, IPO8, ITFG1, ITGB6, ITM2B, ITPRIPL2, KCTD20, KIAA0232, KIAA1549, KLHL42, KRAS, L3MBTL3, LAMP2, LEPROTL1, LGR4, LMAN2, LONP2, LONRF2, LPP, LYPD6, MAGT1, MAPK3, MBLAC2, MBTPS2,
MCU, MED21, MFN2, MGAT4A, MIB1, MIGA1, MKNK2, MRPS9, MSL2, MST1R, MYCBP, MYPOP, NADK2, NCEH1, NDUFA8, NEDD1, NEK5, NEO1, NFATC3, NIN, NPIPA5, NREP, NUFIP2, OSBPL1A, PARD3,
PCGF3, PCMTD1, PDCD6, PHC3, PIEZO2, PIK3C2B, PITPNB, PLCD3, PLEKHA1, PLSCR4, POMK, PPP6R3, PRKAB2, PRKCA, PRRC1, PSEN1, PSMD10, PUM2, PURA, PYROXD2, QKI, RAB12, RAET1K, RALGAPA2, RALGPS2,
RBBP4, RBPJ, RECK, RFX7, RIOK1, RMND5A, RNF103, SAMD8, SCAMP3, SCML1, SEMA3C, SEPTIN11, SERPINB7, SGPP1, SIPA1L1, SKIL, SLC25A40, SLC37A1, SLC9A6, SMAD3, SMAD5, SMAD6, SMARCD2, SMC1A, SMG6,
SNAP29, SOX4, SP1, SPECC1L-ADORA2A, SPPL2A, SPRY4, SRF, STAT6, STEEP1, STK4, STK40, SUDS3, SUSD6, TAF11, TATDN2, TBCEL, TDG, TIMP3, TLE4, TMEM117, TMEM167B, TMEM170B, TMEM41B, TMSB4X, TMTC4,
TNKS, TOB1, TPCN1, TPRG1L, TRIM4, TSLIG1, TUSC3, TVP23B, UBE2K, UFC1, WARS1, WBP1L, WWC3, ZBTB10, ZC3HAV1L, ZCCHC10, ZDHHC20, ZFTA, ZMYM6, ZMYND8, ZNF100, ZNF146, ZNF217, ZNF384, ZNF618

Gene set: Effect Fibulin-3 Malignant Mesothelioma GSE133933 1
Study: GSE133933
